Set: BRD-K57282030_JW-7-24-1_MCF7_3_h_1.11_um
Species: Homo sapiens
Database: Harmonizome dataset LINCS L1000 CMAP Signatures of Differentially Expressed Genes for Small Molecules
Set type: small molecule perturbation
Association: gene-small molecule associations by differential expression of gene following small molecule perturbation
Measurement: gene expression by L1000 assay

Increased expression (66):
CD163 PSD3 NPTX2 COL11A1 MT1M GPM6B PEG10 SERPINA5 SERPINA3 MAP3K4 KIF20A ALDH1A3 1060P11.3 RHOBTB3 DAB2 BICC1 BNIP3L ASPH TNFAIP2 COL1A2 SAT1 ANGPT1 MMD TSC22D3 MAP3K5
PDGFRA NRIP1 DDX3Y KDM5D DCN LYVE1 RGCC MTSS1 F3 CTDSPL DLK1 TF SNAI2 PTN CHN1 SELENOP EGR1 KLF9 IRS2 CP ADH1B SLC16A7 PIK3IP1 TBX3 PRKAR2B
GLUL F13A1 AKAP12 HSPA2 ST18 PCOLCE NR4A2 SOD2 CTSZ HBP1 DEPP1 KCTD12 THBS2 GDF15 AGTR1 C1R

Decreased expression (26):
XIST IGLJ3 IGLL3P HSPB8 HOPX CAPG PCP4 KRT7 PIK3C2B IGKV4-1 IGHM JCHAIN CEBPA SNAP25 TYRP1 IGHD IGKV1-5 TES IGKC CLU IGLV2-23 PLAC8 CLTB S100A10 IGLV3-19
IGL
